Organism: Homo sapiens
Source: Enrichr library RNAseq Automatic GEO Signatures Human
Set type: genes differentially expressed between conditions of a GEO RNA-seq study

Up-regulated or higher (250):
COX16 DMRTC1B DNAJC16 ATAD2B SLC4A2 ZBED11 TFDP2 SREK1 TP53I3 DQX1 FES TGFB1I1 HNRNPUL1 NUCLEOLINP1 ZNF284 MTCL2 GBA2 ZNF202 E2F3P1 PKN2 RNF216 IQCN MIDEAS RP13-104F24.1 UNC13A
PM20D2 PLXDC1 BMAL1 CDC50A DDX46 CPAP LARP4B KCNJ14 TSPYL3 FDXR MBTD1 TLCD4-RWDD3 DENND1C NPR2 ZNF225 TMOD2 GOLGA7B EDA2R VIPR1 DHX8 NUP210 PDE4C PRPF6 NEURL4 MAP4K4
SULF2 TANC1 CCNL2 IPO8 BTBD10 AL513523.2 RADIL ZDHHC6 KRIT1 ZNF577 SLC35D1 MGAT4A XPNPEP3 C1QTNF3-AMACR TRIAP1 PXT1 PPIH DNMT3A RP11-561B11.2 COQ8A SORL1 NOM1 SYNJ1 EMCN DNASE1
ZMAT3 WHR1 LY6G5B CEP250 RPL23AP81 RP11-33O4.2 NCEH1 ARID4A STK11IP ZBTB40 RAD54L2 WASHC2C PDCD6IP RAD52 ZBTB18 SESN1 PARL GP5 PLEKHB1 POLG EDC4 TIGD1 RP11-124L9.2 RPS11P5 ZFP90
DRAXIN MTRF1 PDE3B SYK ASCC3 NDUFAF6 PCNX4 NBPF12 KDM5A LUC7L CDIP1 ZNF224 SPTBN1 ZBTB20 ABTB1 ELP1 TULP4 MDM2 CILK1 ZBED6 ZNG1C MSANTD2 ZNF862 PRPF8 LAPTM5
TSC1 OTP PAX6 EHMT2 TEN1-CDK3 U2AF1 PHKB DGKA FAM169A MAP3K3 GRHL3 PARD6G BRWD1 XPC CH17-5A7.1 SPATA18 KCNAB3 CCDC90B SMURF2 STXBP3 SIRT7 ANKRD49 FMC1 F8 GPATCH11
HECTD4 CD3G FRMD5 PIDD1 F2R STARD5 RP11-611O2.3 ZNF507 BRSK1 SFSWAP INTS2 NUDT16L1 TSPAN11 RPS27L CMBL PTPRC NBPF11 TNFRSF25 CROT CARMIL2 SERPINI1 LCK HNRNPH3 ASTN2 MYSM1
MGAT3 FBXO3 HNRNPH1 CLDN15 AC138969.4 TMTC3 PRPF39 PRPF38B SF3B1 PRPF3 DDX23 OSGEP ARAP2 EFNB1 ZNF518A CRLF1 TMEM94 PTBP2 WDR59 ATG16L1 LNPEP MTA2 NAP1L4 DCAF6 AUP1
ERP27 PRP4K SYNE1 RRM2B PHLDA3 ADGRA2 BOD1L1 PDLIM1 WASHC2A SNRNP200 ACER2 AL513523.1 SEMA4C ZZEF1 UBE4A SPDYA AVIL BLOC1S2 CGGBP1 BAX AFG3L1P TM7SF3 NSD1 SARNP VPS45
RICTOR AKT1S1 GIGYF1 INKA2 CAPRIN2 METTL16 HOXB13 SSU72 RNF130 PYGM PHKA2 USPL1 OVGP1 NOP2 FXYD7 CELSR3 NBPF19 SLC7A6 ANKRD6 GON4L THADA COPS5 CLASRP MYO1F GRIP2

Down-regulated or lower (250):
CDCA4, CENPH, UBC, TOMM34, SLC1A5, XPO6, SLF2, APOM, UBE2V1, RNFT1, GINS4, LINC02693, RAB11FIP1, TAF10, TCF19, BCL2L13, SAMD10, CDC37, PYCR1, EIF4EBP1, RBCK1, CDC45, ETHE1, SDR39U1, ISG20,
LRRC28, RPP25L, METTL23, GTPBP2, RNF167, TMEM141, CLIC4, BARD1, DMAC1, AKR1A1, EIF2D, ARSG, LLGL1, ZNF404, PLGRKT, RFC5, CTD-3138B18.4, PCK2, ALKBH3, IDH3G, ARR3, NFE2L1, IFI44L, TBC1D22B, GSTZ1,
NECAB3, PIGN, TAF15, SIL1, GPAA1, ADAR, TRIB3, FKBP15, MMAB, TRAF7, ZRANB2, FANCL, SIAH2, RPUSD3, LRRCC1, SCLT1, VPS37A, XPO5, CAT, LTA, GPANK1, CHAC1, C19orf48P, CLYBL, IFIT2,
GALK1, APEX2, GNG5, BTBD1, MUC1, PSMC3IP, TREX1, MPND, MRPS21, PNRC2, YWHAG, RRP7BP, IRF7, HSD17B8, HPS1, MAPKAPK3, UCP2, GALNT12, DENND5A, OAS3, GINM1, TRAF1, PPDPF, ZNF672, MAD2L2,
COQ8B, CISH, TMEM256, CENPI, PAQR4, NAA80, MAN2C1, IL2RG, TMEM254, RPE, DESI1, FANCI, FAHD2A, IFI6, CH25H, PDE6B, PELI3, HEXB, LAP3, ECPAS, THTPA, MCM4, DUSP5, RP11-33B1.1, DBNL,
FPGS, IFI44, TXNDC12, STC2, ASPHD2, NDUFAF3, NT5C, TRIM25, LETMD1, PEX26, RFXAP, MX1, SLC25A40, PPM1M, RPN2, FLII, ZRANB3, CHMP5, TINF2, POLA2, GATD1, TIFA, C1orf50, MLST8, TMCO6,
SLC7A11, FUOM, SUMF2, TRNT1, CYSTM1, ENSA, CEP83, PIGV, DNASE1L1, GNL3, CENPM, ACTR1B, IRF9, NUDT18, ABHD14B, AP5B1, LY6E, C5orf15, HLA-E, IL2RA, BCKDK, CBS, SLC25A3, BABAM2, ATF4,
TMEM147, RAB4B, PSAT1, FAAP100, RBFA, MRPS25, ACY1, NRSN2, RNASEH2C, CD69, ARF6, TBL2, PKIB, SLC25A10, ACADVL, ECI1, ATF6B, IFI35, ZNF670, FAM120AOS, POLR1HASP, TMEM139, OAS2, ABHD12, BCAT2,
DVL2, ADPRS, PPCS, PRAF2, NSRP1, TRIM39, CEP72, SLC29A2, FNBP1, RRM2, LNPK, PKMYT1, ENTPD4, WDR25, MRPL17, ZUP1, OAZ1, B9D1, SLC25A11, EGR1, HSCB, SLC15A4, SWI5, KYAT3, PUS7,
DDX60, WASF1, SHPK, CHD1L, MRPS16, NCKIPSD, TFB1M, HDHD2, PIGP, GLYCTK, DHFRP1, PELO, EGR3, PSMB8, AFTPH, C19orf12, ATG16L2, SELENOH, MRPS18A, OAS1, TMEM106A, GOSR2, KCTD17, AF011889.5, BACC1

Gene list: Symmetric Arginine Dimethylation Type GSE141645 2
Study: GSE141645
